Organism: Homo sapiens
Source: Harmonizome dataset Carcinogenome Chemical Perturbation Carcinogenicity Signatures
Set type: small molecule perturbation
Association: gene-small molecule perturbation associations by differential expression of gene following small molecule perturbation
Measurement: gene expression by L1000 assay

Increased expression (40):
WIF1, PTGS2, STK10, WFS1, KLHL21, ZW10, HBB, KDM5A, KIF5C, TXNL4B, MARCO, SMAD3, NFATC3, POLR1E, DNMBP, TMEM101, PRKAG2, MSRA, VBP1, SLC66A3, PIK3C2G, GSTM5, CNTFR, DNAJC11, SMCHD1,
PLEKHG5, WNT16, EPB41L4B, NUDT2, SLC13A4, OCRL, MATN2, GABRP, ADIPOR2, SUPV3L1, TNFRSF1B, EDC4, DGKH, TIMM22, GDI2

Decreased expression (66):
MSMO1, DYNLT3, TARBP1, RNF167, HMGCS1, COG2, CANT1, HMG20B, CIAPIN1, TXNDC9, GDF15, JMJD6, CD58, IFRD2, RCE1, C2CD5, WASHC4, VPS28, ERC2, TM9SF2, ACOX2, CCT5, BOLA2B, RASAL2, TKT,
CEACAM5, CEACAM6, RUSF1, SHC2, SGK1, AMACR, MYO1D, BBC3, UNC50, SLC7A5, COQ9, LYL1, FUT3, SHFL, CLPX, MYO18A, TACO1, UQCR10, RNF5, TINF2, CGREF1, AUP1, TCF15, S100A12, DZIP1,
CYB561D2, ACOT13, TNNC1, MRPL33, S100A14, GPC4, SUGCT, LTA, RETREG1, MVD, REX1BD, APEH, PI3, WIPI1, ECM1, RHOB

Set: CRCGN017_MCF10A.WT.HP_24H:A09
acetohexamide 11.19 um perturbation at 24 h in MCF10A.WT.HP (Carcinogenome)
